# Disturbed Til Reinforce Exhaustion GSE144584 1

Organism: Mus musculus
Source: Enrichr library RNAseq Automatic GEO Signatures Mouse
Set type: genes differentially expressed between conditions of a GEO RNA-seq study

Up-regulated or higher (250):
Rcl1, Gvin2, Hsd11b1, Emc3, Bloc1s2-ps, Tor4a, Apmap, Tpd52l2, Pgrmc2, Dtd2, Phf11a, Tmub1, Arl15, Tfg, Anxa1, Cd2, 4930503L19Rik, Trbv12-1, Eif2b2, Rrp8, Sec11a, Ankrd46, Zfp946, Ptpn11, Chil5,
H2-Q2, Ndc1, Rab4a, Cerkl, Tmem191, Lca5, Carnmt1, Hps1, Snx25, Anxa6, Ifi208, Lmna, Il7r, Uxs1, Csrnp1, Tmsb10, Ubb, Rpl10-ps6, Zdhhc12, Dusp1, Slco3a1, Ppp1r15a, Ecm1, Zfp26, Atp23,
Zng1, Dhx32, Acss2, Gaa, Faf1, Cisd2, Dcp1b, Plekho2, Zfp110, Atp6-ps, Znhit6, Fam185a, Ldaf1, Id2, Atp10d, Tmem59, Tmem238, Sit1, Eci1, Tmem260, Cd3g, Arl4c, Rap1gap2, Slc30a7, Prdm4,
Osbpl5, Bcs1l, Ebag9, Tsr2, Ppie, Mrpl40, Phc1, Rab1b, Gzma, Dnajc17, CR936839.1, Gm8818, Rfc4, Gata3, Uqcrfs1, Ece2, Chmp7, Fos, Aarsd1, Stard3nl, H3f3b, Gm6055, Ift22, Nup43, Fam98b,
Nfyb, Abhd13, Atg4a, Nfkbia, Pfn1, Rpp25l, Pcid2, Tm6sf1, Rnf167, Nup58, Gm8696, Mt2, Krtcap3, Cd69, Gmpr2, Ptgr2, Mylip, Slc61a1, Dipk1a, Gfer, Clic1, Trav12-2, Topors, Ccl4, Ms4a4b,
Ifit3, Dnajc27, Naa60, Bcl2, Tnf, Ifit3b, Snai3, Hgh1, Cacfd1, Ccr2, Unk, STRA13, Cd37, Gabarapl2, Ero1b, Pip4k2c, Snupn, Ptpn22, Igsf8, Sidt2, Mad2l1bp, Zfp511, GM20503, Cks1b, Selenop,
Ofd1, Gart, Gyg1, Rab9, Gm9727, Ovca2, Pdlim5, Ms4a4c, Cacybp, Abhd17c, Trim30c, Aldh7a1, Polr3d, Pja1, Gm10273, Ift140, Spata2l, Herpud2, Get3, Smyd2, Zbtb24, Klrb1c, Rars2, Gm10684, Alg14,
Tmem9, Slc41a1, Pdcl3, Evi5, Hspa1a, Pdcd7, Lrrc42, Acad8, Oser1, Gm7336, Dpy19l1, Ptrh1, Prkrip1, Ercc5, Ifitm1, Camk1d, Fbxl12, Dph1, Usp22, GM28048, Ints1, Pts, Camkmt, Usp38, Arl3,
Dstn, Pex2, Isg20, Pmaip1, Micu3, Dmap1, Pla2g6, L3mbtl3, Gm2420, Fam120b, Ctu2, Klf6, Rras, Srsf10, Ubb-ps, Gimap9, Map2k6, Lats2, Pals2, Fabp5, Cpd, Crem, Cdc40, Chac2, Trac,
Plod2, Ogfod1, Nr2c2ap, Ksr1, Spidr, Gm3650, Ifngr1, Zswim6, Cd55, Cdk6, Gsdme, Rit1, Mbd2, Mcm5, Mark2, Plekhj1, Lamtor2, Mgst3, Gpr137, Fech, Cnot9, Galnt10, Nelfb, Gm8369, Katnb1

Down-regulated or lower (250):
A330044P14RIK, A630073D07Rik, AC132444.6, AC149090.1, Acad9, Adam12, Akr1a1, Anp32b, Arrb2, Atp5if1, Atp5me, BC035947, Bhlhe41, Btf3, Calr, Cd244a, Cd3d, Cdk14, Cep85, Ces5a, Chek2, Ckap2, Cnot11, Cops9, Cox4i1,
Cox6c, Cox7a2, Cplx2, Cxcr2, Cyp4x1, Dgkg, Dhtkd1, Dkk1, Dock10, Dpp10, E2f2, Eef1b2, Eif1, Eif2a, Eif2s2, Epha5, Erdr1x, Espl1, Fau, Fgd4, Gdi2, Gjc3, Glrb, GM10025, GM10040,
Gm10076, Gm10275, GM10715, GM10717, GM10718, GM10719, GM10720, GM10721, GM10722, Gm10750, GM10800, GM10801, GM11168, Gm13323, Gm13722, Gm14735, Gm17131, Gm17132, GM17535, Gm18716, Gm20589, GM21738, GM21750, GM21897, Gm28362,
Gm29216, Gm37102, Gm37515, Gm3755, Gm37601, Gm38356, Gm4202, Gm42669, Gm42718, Gm42785, Gm42927, Gm4332, Gm43498, Gm43540, Gm43960, Gm44578, Gm44715, Gm45038, Gm45105, Gm5784, Gm57858, Gm6480, Gm8956, Gm9794, Gm9843,
GM9864, Gm9964, Gprasp1, Grk1, Gvin1, H2ac23, H2ac4, H2ac7, H2bc14, H4c4, Higd1a, Homer2, Hsp90aa1, Ifi27l2a, Insr, Irf8, Itgb8, Jdp2, Laptm5, Lars2, Lipe, Lrp1, Lrp10, Luc7l3, Mad1l1,
Mbd4, Mcee, Mcmdc2, Mical3, Micos10, Mrgprc2-ps, Mroh2a, Mrpl19, Mrpl48, mt-Co3, mt-Nd3, Mthfr, Mtrnr2l7, Naip2, Ncoa7, Neb, Nelfcd, Nmt1, Noct, Nopchap1, Nrde2, Nucks1, Nup62, Oas1a, Odc1,
Or51ab3, Or5b95, Phlda1, Pi15, Pkib, Pnpla8, Poldip2, Polr2k, Pou1f1, Ppp2r5a, Prdm1, Psmd2, Rab34, Rbm4b, Reg2, Rhno1, Rhox8, Rnf212, RP23-281F13.1, Rpl10a, Rpl12, Rpl13a, Rpl17, Rpl18, Rpl18a,
Rpl22, Rpl23, Rpl23a-ps3, Rpl27a, Rpl28, Rpl30, Rpl31, Rpl34, Rpl36a-ps2, Rpl36a, Rpl37, Rpl37a, Rpl37rt, Rpl38, Rpl39, Rpl41, Rpl5, Rpl7, Rpl8, Rplp1, Rplp2, Rps12-ps3, Rps12l1, Rps13, Rps15,
Rps15a, Rps17, Rps2, Rps20, Rps21, Rps27a-ps3, Rps3a1, Rps4x, Rps8, Rpsa, S100a7a, Sass6, Sbf1, Slc12a2, Slc25a42, Slc35f6, Slc5a12, Smco1, Sox4, Ssbp3, Stk38, Synpo2, Tepsin, Tmem38b, Tmem50a,
Tmem72, Tmie, Tnrc6a, Tnxb, Tox4, Trpv2, Ttn, Tyrobp, Ubl5, Ubr2, Uhrf1, Upf2, Uso1, Utrn, Uty, Vmn1r58, Wdr17, Zan, Zdhhc21, Zfp260, Zfp488, Zfp697, Zfp949, Zkscan2, Zxdc

Study: GSE144584
